Organism: Homo sapiens
Source: Enrichr library LINCS L1000 Chem Pert Consensus Sigs
Set type: genes differentially expressed after treatment with a drug or compound
Resource: https://maayanlab.cloud/sigcom-lincs/#/Download

Up-regulated or higher (243):
CNPY3, PCSK6, GPR37, ABCA8, MGP, CHODL, NOL3, CDH17, HMGCS1, KRT81, PEG3, GALE, ATRAID, RNASE1, LRRC17, CHMP3, SELENOP, CXCL10, NR2F1, CAPG, MARCKS, RGS10, ADCY7, MRS2, MEIS1,
CHMP4A, STAR, IRF8, TACSTD2, GSTA1, PPA2, TSPAN13, CST7, DCN, HPGD, EZR, TGFBR2, PKP2, S100A8, PTCH1, DLK1, C1S, ALDH5A1, PEX11B, ERBB2, CD34, CTSH, LGALS4, HIKESHI, CFH,
NEDD9, BAD, SAMSN1, CCNB2, KRT19, GHR, CXCL11, UGT2B15, SH3YL1, TCF21, CD69, FGG, CD58, CLTB, SRI, MALL, CP, CAP2, ARL2, TSPAN8, TAX1BP3, DHCR24, YEATS4, C1QA, PHACTR2,
CDH1, CDK4, OGFOD3, TMEM14B, TMEM176B, PSAT1, XCL1, ARB2A, APOM, C1D, TM4SF1, AOC1, COLEC11, DUS4L, ORAI3, MSMO1, FCGBP, PLCB3, FGFR4, LY86, CXCL9, NPY1R, CXCL13, PTGER4, ITGAE,
WFDC1, CTSG, POLR2J2, SLC1A3, GPM6B, TSPAN31, IGFBP2, SLPI, CD302, S100A9, CDCA4, NDUFB7, MEP1A, TXNDC9, COX6B1, DAB2, TMEM267, APOBEC3G, GBP1, LYZ, CCL5, VPS13A, AGR2, COMT, SRD5A1,
C7, HOPX, CSTA, PUF60, NUBPL, SPARCL1, MECOM, CDK6, PLEKHF2, LPCAT1, IGFBP1, EIF1AY, STX8, WT1, FGF9, INSM1, CRYBG1, AKR1B10, PTGDS, DCTN3, NKG7, STN1, ERAP2, KLHDC8A, RPS4Y1,
MXRA7, CLU, CMTR1, HMGN4, ZNF518A, DAXX, TPSB2, TMPO, AGTR1, CEBPD, TCTA, GYPC, ERLIN1, IGF2BP3, FXYD3, CHCHD7, POLR2I, NDNF, ELP1, FABP1, SCGB1A1, GPM6A, CYP51A1, GTF2I, TARBP1,
CDKN2C, COG2, MS4A3, SUMO3, PLAGL1, TNS3, ASS1, CYP2A6, MTERF3, ELF3, TNNT1, IDO1, LYRM4, GZMA, RHOBTB3, SPINT2, ELP5, MED1, ACSL5, CCDC59, SLITRK5, RASSF2, SORL1, ANOS1, TARP,
LGR4, TMEM147, TOX, CAMK2N1, NRCAM, RRS1, SLC26A2, ADH1B, CALB1, TSPAN12, FBXO11, TYROBP, RNASET2, KRT8, PGAP3, TBCB, APOA1, GPR18, BTBD3, SPINK4, CLIC3, UGT2B28, TPSAB1, ACYP2, AKR7A2,
LAPTM4B, C1QB, PON3, RGS2, ACSF2, OTULINL, MPO, ECI2, ZDHHC11, PCCB, SLC27A2, IL13RA1, ELANE, ALOX5AP, SCNN1A, MATN2, CDKN2AIP, SPRY2

Down-regulated or lower (242):
ABHD2, ADAM19, ADAM8, ADCY1, AGL, AKAP12, ALDH1A3, ALDOA, ANKRD10, ANPEP, ANXA1, ARG2, ARHGEF2, ARHGEF4, ARMCX3, ASPN, ATF3, ATF5, ATP13A3, ATP2A3, ATP6V1D, AZGP1, BCL6, BEX4, BGN,
BHLHE41, BPIFA1, BTG2, BTG3, CADM1, CARD10, CCDC86, CCND2, CD9, CDC14B, CDC25B, CDKN1A, CEMIP, CFB, CHI3L1, CLDN10, CLGN, COL15A1, COL16A1, COL5A2, COL6A1, COL6A2, COL9A3, COMP, CPT1A,
CRYAB, CSF2RB, CSRP1, CTSK, CTSZ, CXCL1, CXCL5, CXCL8, CYP1B1, DEFB1, DEFB4A, DEGS1, DLX2, DOCK9, DONSON, DVL3, EHD3, EIF2S3, EIF5, EIF5A, ELK3, EPN2, ETV5, EXOSC4, FAM120A,
FAP, FBXW7, FGF13, FGR, FHIT, GADD45A, GATAD2A, GDF15, GEM, GLA, GNAS, GOLGA8A, GOLT1B, GPNMB, GPX7, GREM1, GSTT1, HAT1, HEY1, HLA-DRB1, HMOX1, HNRNPL, HOXB2, HOXC6, HSPA1A,
HSPA6, HSPA8, HSPB7, HSPH1, ICAM2, IFI6, IFRD2, IL27RA, IL6, IL6ST, INHBA, ITPKB, KDM6A, KDM7A, KIF2A, KLF2, KLF4, KLHL24, KLK10, KLK11, KRT14, KRT17, LAMC2, LEF1, LITAF,
LOXL2, LRRC15, LRRC32, LRRFIP1, MAF, MAFB, MAGEA1, MAGEA12, MAGEA3, MAGEA4, MAGEA6, MAP1LC3B, MAP7D1, MCAM, MCF2L, MFAP5, MICAL2, MKNK2, MMD, MMP3, MSN, MT1E, MT1M, MX1, MYH10,
NACC2, NAT1, NAV2, NFIB, NKX3-1, NPIPA1, NSMF, P4HA2, PACSIN2, PBX3, PDLIM4, PGF, PGGHG, PIEZO1, PIK3CD, PIM2, PIP, PLEKHB1, PLIN2, PLOD2, POSTN, POU2AF1, PPBP, PPIF, PRDX2,
PSD3, PSMD2, PTP4A3, PTPRE, PUS3, QPCT, R3HDM4, RAB11FIP1, RAB3B, RAD23B, RAPGEF2, RBPMS, RCBTB2, REG1A, REG3A, RPL39L, RPS27L, RRAGD, RUBCN, RUNX1, SCG5, SCGB2A2, SERPINB2, SHISAL1, SHOX2,
SIRPA, SLC19A2, SLC44A4, SLC6A14, SLC7A8, SLCO4A1, SMCO4, SMTN, SOX10, SPHK1, SPOCK1, SPRR3, SQSTM1, SRC, STEAP1, TAF10, TALDO1, TBC1D1, TBC1D9, TBX3, TCIRG1, TCN1, TES, TFPI2, THBS2,
TIMP3, TNC, TNFAIP6, TNFRSF10B, TPST2, TUBB2B, TWIST1, UBXN7, UCHL3, UPP1, VAT1, VCAN, VWF, WNT5A, ZBTB16, ZMIZ1, ZSWIM8

Set: Tangeritin
